# Rutin (trihydrate)_SW1417

Organism: Homo sapiens
Source: Harmonizome dataset Tahoe Therapeutics Tahoe 100M Perturbation Atlas
Set type: drug perturbation
Association: gene-drug perturbation associations by differential expression of gene following drug perturbation
Measurement: gene expression by RNA-seq

Rutin (trihydrate) perturbation in SW1417 cell line (Tahoe Therapeutics)

Increased expression (100):
PPP1R15A, CTNNB1, HSP90AB1, ACTN4, SEMA3B, PLEC, MYH9, DSPP, FLNA, HSPA8, SPTBN1, HNRNPA2B1, B4GALT5, CTNND1, SLC2A1, HNRNPA1, HNRNPU, MED13L, MYO10, XPO1, ZNF292, FXR1, LMTK2, ELF3, AFDN,
NCKAP1, RBM39, MYO5B, MTMR3, KDM6A, BHLHE40, NPM1, RBM33, LUC7L3, RAD23B, EEF2, FAT1, EEF1A1, DYRK1A, USP3, YAP1, PCBP2, OGA, SNX9, CCNL1, EEF1G, TFG, KDM3A, ANKRD11, FHIP1A,
HOXA3, KRT18, RREB1, KRT8, KMT2E, TANC1, ARGLU1, YWHAQ, OSBPL3, EGLN1, SLC20A1, MBOAT2, TPM3, TUFT1, RANBP9, RPL19, RYBP, DIDO1, TSC22D2, PPP1CB, ANXA11, APP, NUMA1, CPLX2, MATR3,
ARRDC3, TRA2B, WAC, HUWE1, RYK, TRA2A, CAPZA2, STT3B, DNAJC5, CALR, ATL2, UBQLN1, ITGB1, HNRNPD, NAMPT, PRPF8, KMT2C, TJP2, HSP90AA1, MIER1, HNRNPK, UGCG, HNRNPH1, TNIP1, SFPQ

Decreased expression (100):
FTL, MAML2, PTMA, GAPDH, EHBP1, TMSB10, NFAT5, DLG1, EGR1, ZMYND8, PPDPF, ZBTB20, NEBL, SDK1, RPS6, LOC102724023, IMMP2L, ROCK2, RPL35A, PARP14, RPS21, CDC42BPA, PTPRN2, NCEH1, ANKHD1,
SLC20A2, GMDS, CUX1, BCL2L1, PKP4, TPT1, PATJ, SMURF2, RPS13, EXOC4, SNTB1, GCC2, GNAS, AGAP1, MACC1, IER3, FRMD5, NFIA, CDK13, CADPS, RPL31, ZBTB38, SLC38A1, ZNFX1, EPCAM,
NF1, PLSCR1, ZC3HAV1, MX2, PCLO, ZCCHC7, GOLGA4, S100A9, BPTF, RPL8, RPLP1, RAB7A, EIF1, CD2AP, GOLGB1, PTPRK, HM13, RPS24, SERPINE2, RPLP2, EIF2S2, ACTG1, THOC2, EPB41L1, TPM4,
TAF1D, RPL28, SP100, SLC12A2, RPL12, IARS1, ASAP1, AKAP9, IFITM1, FBXO11, AHNAK, ETV6, CTSD, RPL37A, STAU1, RIGI, PERP, NRP1, SAMD4A, GSTP1, MYOF, GTF2IRD1, VCL, RPS19, CMSS1
